# Genes Changed Upon Heat Shock In Quadriceps Of Hsf1 KO Mice GSE95602

Organism: Mus musculus
Source: Enrichr library HDSigDB Mouse 2021
Set type: gene signatures collected for Huntington's disease research
Resource: https://www.hdinhd.org/

Genes (48):
- Ccl5 (C-C motif chemokine ligand 5)
- Kcng1 (potassium voltage-gated channel, subfamily G, member 1)
- Pla2g3 (phospholipase A2, group III)
- Fgf21 (fibroblast growth factor 21)
- Slc25a18 (solute carrier family 25 (mitochondrial carrier), member 18)
- Fosl1 (fos-like antigen 1)
- Slc10a6 (solute carrier family 10 (sodium/bile acid cotransporter family), member 6)
- Slitrk4 (SLIT and NTRK-like family, member 4)
- Zic3 (zinc finger protein of the cerebellum 3)
- Six4 (sine oculis-related homeobox 4)
- Cldn2 (claudin 2)
- Igfbp1 (insulin-like growth factor binding protein 1)
- Ovol1 (ovo like zinc finger 1)
- Neto1 (neuropilin (NRP) and tolloid (TLL)-like 1)
- Sphk2 (sphingosine kinase 2)
- Mybphl (myosin binding protein H-like)
- Trib2 (tribbles pseudokinase 2)
- Sox15 (SRY (sex determining region Y)-box 15)
- Pomc (pro-opiomelanocortin-alpha)
- Arhgap18 (Rho GTPase activating protein 18)
- Gfi1 (growth factor independent 1 transcription repressor)
- Tmem252 (transmembrane protein 252)
- Cyp11a1 (cytochrome P450, family 11, subfamily a, polypeptide 1)
- Il1r1 (interleukin 1 receptor, type I)
- Bhlha9 (basic helix-loop-helix family, member a9)
- Ints6l (integrator complex subunit 6 like)
- Sertad4 (SERTA domain containing 4)
- Slc7a8 (solute carrier family 7 (cationic amino acid transporter, y+ system), member 8)
- Mcf2l (mcf.2 transforming sequence-like)
- Adam2 (a disintegrin and metallopeptidase domain 2)
- Rtl1 (retrotransposon Gaglike 1)
- Pde4d (phosphodiesterase 4D, cAMP specific)
- Tmem59l (transmembrane protein 59-like)
- Abcc2 (ATP-binding cassette, sub-family C member 2)
- Usp54 (ubiquitin specific peptidase 54)
- Adra1d (adrenergic receptor, alpha 1d)
- Ccdc110 (coiled-coil domain containing 110)
- Tyrp1 (tyrosinase-related protein 1)
- Apoa4 (apolipoprotein A-IV)
- Iqce (IQ motif containing E)
- Scai (suppressor of cancer cell invasion)
- Edn2 (endothelin 2)
- Adamts15 (ADAM metallopeptidase with thrombospondin type 1 motif 15)
- Nxpe2 (neurexophilin and PC-esterase domain family, member 2)
- Dhtkd1 (dehydrogenase E1 and transketolase domain containing 1)
- Srd5a3 (steroid 5 alpha-reductase 3)
- Nudt18 (nudix hydrolase 18)
- Epha5 (Eph receptor A5)

Study: GSE95602
